GOLGA5
Homo sapiens, CM4AI KOLF21J CRISPRi Gene Perturbation Atlas, Harmonizome

Up-regulated genes (225):
A3GALT2, ACRBP, ACSL5, ACTL7A, ACVR2A, ADORA3, ADTRP, AGR3, AGRP, ALPG, AMPD1, ANAPC16, AP1M1, APOBR, AQP5, ARC, ARMC5, ARRDC5, ASB10, ASB4, ASB9, ASCL2, ATOH7, AWAT1, C11orf97,
C3orf22, CALCA, CALHM1, CATSPERD, CATSPERZ, CCDC70, CCNYL1, CD177, CD38, CEACAM8, CHCHD10, CHCT1, CHRNG, CHST5, CIDEC, CIROP, CLDN16, CLEC14A, CLEC18C, CLEC4E, CNTF, COX7B2, COXFA4L3, CPLX3, CREG2,
CRYBB3, CSRP3, CX3CR1, CYP26C1, DCAF8L2, DCST1, DIAPH2, DIPK2B, DIRAS3, DLX5, DNAAF8, DPEP2NB, DRC5, DRC7, EDDM3A, EFCAB3, EPGN, EXOC3L4, FAM187B, FAM217B, FAM237B, FGD2, FIMP1, FKBP14, FOXA1,
FOXP3, GALR2, GARIN6, GAS2L2, GATA6, GDF15, GIN1, GLIPR2, GLYATL1B, GLYATL3, GNA13, GNAI2, GNS, GPR150, GPR75, GPR85, GPT, GRK1, GTF3A, H3C14, HEPN1, HIGD1C, HNRNPA0, HOATZ, HSPB9,
HTRA4, IFNL3, IL12RB1, IL17B, ITGB2, KCNA6, KCNMB1, KCNT1, KLHL1, KNSTRN, KPNA3, KRT20, LMX1A, LOC102723971, LOC124903372, LRRC38, LY9, MAB21L4, MAGEB1, MAGEB2, MALL, MCEMP1, MEAK7, MEOX1, MIA,
MLN, MRGPRX3, MYOZ2, NARS2, NKX2-2, NLRP3, NMS, NR4A3, NT5C1A, NUTM2A, NUTM2D, OLAH, OR52E6, OR52N1, OR52N4, OR5B2, OR5V1, OXER1, PBOV1, PCDHGA2, PCDHGB3, PDCD11, PDILT, PEAK3, PHLDB2,
PITX2, PIWIL1, PLA1A, PLEKHH1, PLVAP, PNLIP, PNMA5, PNPLA1, PPDPFL, PRB1, PRELID3A, PROM2, PTH, REN, RIIAD1, RNF17, RNF186, RTP1, RTP3, SCARB1, SCGN, SCN3A, SEPTIN14, SFT2D3, SHB,
SHOX2, SI, SIGLECL1, SIX3, SLC15A3, SLC22A10, SLC22A7, SLC2A6, SLC35G6, SLC44A4, SLFN11, SOSTDC1, SPAG6, SPANXC, SPDYE4, SPRR2A, SSMEM1, STYXL2, TAF12, TAF1L, TBC1D21, TEDC2, TLR6, TLX3, TMCO5A,
TMEM119, TMEM212, TMIE, TMPPE, TMPRSS15, TNFSF10, TOE1, TOP1MT, TPH1, TPSB2, TRIM14, TRIM60, TSPAN32, TXNDC5, UNC50, UNC93A, USP50, VN1R2, VPS33A, XPNPEP2, ZIM2, ZNF160, ZNF726, ZNF880, ZSCAN4
